# GSE134029 3 V 1 CISPLATIN HUMAN

Organism: Homo sapiens
Source: Enrichr library RummaGEO DrugPerturbations 2025
Set type: genes differentially expressed after treatment with a drug or compound
Resource: https://rummageo.com/

Up-regulated or higher (447):
ABCB6, ABHD17A, ACIN1, ACP4, ADAMTSL3, ADGRA2, ADH1B, ADPRS, ADRM1, AGER, AHSA1, AIFM3, AKT1, AKT1S1, ALG3, ALKAL2, ALKBH2, ANKRD18A, ANXA8L1, AP1S1, APEX2, APOL2, ARFIP2, ARHGAP39, ARPC5,
ARRDC1, ASPNAT, ATAT1, ATG101, ATP6V1F, ATRIP, B3GNT5, BAG1, BANF1, BAX, BLOC1S3, BMP3, BOK, BOLL, BRD2, BRIP1, BRIX1, BRME1, C1orf35, C2orf42, C3orf70, C4orf17, C9orf78, CA6, CACYBP,
CALM2, CARHSP1, CASP2, CASTOR2, CBX1, CCDC134, CCDC137, CCDC27, CCDC9, CCHCR1, CCN5, CCND3, CCNE1, CCNE2, CCNL1, CD34, CDC25A, CDC37, CDCA5, CDH6, CDK2, CDKN2C, CDT1, CEBPD, CEND1,
CENPQ, CENPX, CEP15, CERCAM, CFAP184, CFAP410, CHAF1A, CIAO2A, CIAO3, CIMIP2A, CLCN2, CLIP3, CLSPN, CLTB, CNN2, COMP, CPXM2, CRLF1, CSKMT, CXXC1, CYCS, CYP3A5, DAXX, DBR1, DCAF4L1,
DCK, DDN, DDX56, DEF8, DHFR, DNAAF1, DNAJA1, DNAJB1, DNAJB4, DNAJC8, DNAJC9, DNTTIP2, DOC2B, DOK4, DUT, DVL2, DYNC2I2, E2F1, EFHD2, EFNA3, EFNA5, EFR3B, EGR2, EIF1AD, EIF2B1,
EIF4A1, EIF4E2, EIF5AL1, ELF3, ELOVL7, EMP2, ESCO2, EXOSC5, FABP5, FAM156B, FAM32A, FAM43A, FANCB, FASTKD4, FBXL8, FBXO45, FBXO5, FEN1, FERMT3, FIGNL1, FKBP4, FOSB, FOXC1, FOXH1, FRMD5,
FTL, GATA2, GATD1, GEMIN6, GFER, GINS2, GINS3, GINS4, GMEB2, GMNN, GNPDA1, GPANK1, GPATCH4, GPNMB, GPR141, GPR3, GPS2, GPSM2, GRPEL1, GRWD1, GSDMB, GSTM3, GSTT1, GTPBP1, GUSB,
GVQW3, H2AX, HAGHL, HAUS8, HBEGF, HCN2, HES6, HEXIM1, HINFP, HMGB1, HMGB3, HSPA1A, HSPB6, IER5, IGFLR1, ILF2, INMT, INSIG1, IRF3, IRF4, ISG15, ITIH1, ITPKA, JMJD6, JOSD1,
JUN, KAT2A, KBTBD8, KCNQ4, KCTD13, KIF22, KLF16, KLHL15, KLHL21, KMT2D, KTI12, LBHD1, LENG8, LETM1, LHX6, LOC102724428, LRIG1, LSM3, LY6G5B, LY75-CD302, LYAR, MAD2L1, MAD2L2, MAFG, MAOA,
MAPK1IP1L, MARCKSL1, MARVELD2, MCM10, MCM3, MCM4, MCM5, MCM7, MED28, MEX3D, MGAT4B, MLLT11, MLXIPL, MPV17L, MRM2, MRM3, MRNIP, MRPL4, MRPL41, MRPL44, MSL1, MSMO1, MTA2, MTCH1, MTSS2,
MXD4, MYBL2, MYH16, NANOS1, NANOS3, NCAPH2, NDUFS8, NEFH, NFKB2, NKTR, NLE1, NOC2L, NOTO, NPPC, NR4A1, NR4A2, NR4A3, NRGN, NUDC, NUDT1, OGFR, OLFML2A, OPRD1, OR2AG1, OR2B11,
OR2C3, OR7C1, ORC6, PADI4, PAICS, PAQR4, PAXBP1, PCLAF, PCSK5, PDXP, PDZD2, PEG10, PER1, PHF5A, PHLDA2, PIGL, PKD1L1, PLD6, PLEKHJ1, PLK3, PLK5, PMPCA, PNRC2, POLE3, POLR1B,
POU2AF1, PPIF, PPP1R18, PPY, PQBP1, PRKRA, PRPS1L1, PSMC3IP, PSMD12, R3HCC1, RAB42, RABGGTB, RABL6, RAD51C, RAMAC, RANBP1, RAX2, RBFA, RBM15, RECQL4, RELT, RETREG3, RFC5, RFLNB, RGS16,
RHOC, RNF38, RPUSD3, RRM1, RRM2, RSRP1, RUNDC3A, RUSC1, SAP18, SCAMP4, SCUBE3, SDF2, SDHAF2, SEC14L5, SELENOW, SERTAD1, SF3A1, SF3A3, SFXN1, SGPP2, SH2B1, SHOX, SIRT7, SLBP, SLC10A1,
SLC16A4, SLC22A23, SLC25A15, SLC25A25, SLC27A1, SLC35E4, SLC38A1, SLC39A1, SLC39A7, SLC41A1, SLC44A4, SLC6A8, SLC7A7, SNAPC4, SNRNP25, SNRPA1, SNRPB, SOD2, SP9, SPPL2A, SRRD, SRRT, SRXN1, STAB1, STK39,
STMN1, STPG2, SULT1A3, SURF6, SV2A, SYNJ2BP-COX16, SYT10, TAF13, TAF5, TAF7, TAOK2, TBC1D17, TBCC, TBX6, TCEAL9, TCHH, TFAM, TIMM17A, TJAP1, TK1, TMED9, TMEM109, TMEM191C, TMSB15B, TOB1,
TOMM40, TRAPPC4, TREX2, TRIM28, TRIM49D2, TRIM52, TRIR, TRPC6, TRUB2, TSEN34, TSEN54, TSPYL2, TSPYL4, TTYH2, TUBA1B, TUBA1C, TUBA4A, TWNK, UBE2T, ULK3, UNG, UPK1A, URGCP, USF1, USP25,
UXT, VAMP3, VMA22, VSIG1, WFIKKN1, XKR8, YWHAH, ZBTB32, ZBTB39, ZBTB8B, ZDHHC6, ZFP36, ZFP64, ZFP69, ZMAT2, ZMYND19, ZNF439, ZNF483, ZNF646, ZNF689, ZNF8, ZWINT

Down-regulated or lower (1533):
CCNY, ATP1B1, AZIN1, ATAD1, HOXB8, ISL1, TM7SF3, MECR, HSPA9, RANBP2, CCDC191, SPRED3, LAMC1, NCOA2, ITFG1, CENPE, TECPR1, TRIP12, PDGFRL, GOLIM4, USP48, HEXB, NOL10, DDX60, DEGS2,
RAI14, LOXL2, SGO2, COLGALT2, IMMP2L, IL21R, USP9X, HNRNPR, RNF170, DNAJC15, SMARCA4, EEA1, ENAH, RDH11, DTNA, IMPACT, SEL1L3, SYT14, CNNM1, CDC50B, ATG7, ARL15, PREPL, TIMM9, EIF3CL,
SEPTIN11, ADD3, TNFSF10, CEP83, GLG1, DHRSX, SLC39A10, RXRA, H1-0, MEF2A, MIA3, PHF14, RERE, ESRP2, RPN2, JMJD4, SCN2A, TLK2, CLTRN, ENTPD5, FIG4, P4HA1, SMARCA1, PSAT1, PPP1R9A,
PPHLN1, ADGRL2, STX17, PBRM1, SETD5, PICALM, CALR, TRA2B, CEP41, IFT74, MSN, TLN1, PYROXD1, DSE, INTS8, ID3, ERICH3, RDH10, ANAPC16, DCAF7, UBLCP1, ETV6, TMPRSS4, KLF6, SIM1,
RNF150, R3HDM2, TNIK, C2orf68, CCDC80, B4GALT1, DOP1B, RAD21, SERPINB9, NSD1, CBFB, TAF1, RABEPK, PTPRK, IQSEC1, SLC7A11, UBE2E1, CPEB3, NFIB, VIM, BRWD3, DOCK1, PRCP, DIP2C, GPATCH8,
MEIS2, SLC38A1, SRPRA, B9D1, COG6, PCM1, GOLGB1, MKLN1, LRIG2, BRAF, METAP2, HEATR1, EMC10, PTPN2, PRG2, CCDC112, MMP16, NME7, PMS1, MUC15, MSH3, AARS1, ACAP2, TRIM44, OSBPL8,
CFHR1, SRSF8, REV1, PTPN4, STRN, PIP4K2A, RAD50, SNRPN, CCNI, ODAD4, POLR2B, MSRB3, ADGRG1, USP25, ERI1, HDAC2, FLOT1, INHBE, ATRN, KY, TMEM135, LNX1, SOS1, SCYL2, QTMAN,
PATJ, NMI, AGL, DYNC1I2, ARID4B, RAB10, SUCLG2, MYH9, FKTN, PIGBOS1, NDUFS2, PSD3, PRKAR2A, USP40, SLC25A21, ABCD2, ARFRP1, CNTNAP3B, SPAG1, SRGAP2B, CLDN1, ATRX, VGLL3, CYFIP1, RAB6A,
WDFY2, CPSF2, TP53BP1, LDHD, SNAP23, TRAPPC9, TMCC1, SIPA1L1, ATP11B, ATXN2, LIMS1, CBFA2T2, KMT2C, NFE2L2, ERGIC1, NEK11, DOK6, FAM234B, QSOX1, URB1, ARSK, MDM4, ENTPD6, HIP1, ARHGEF3,
XIRP2, HLTF, PTBP3, SLC9A2, SPRED1, AKNA, CREBRF, C2orf15, CLIC4, ACSL3, ZCCHC7, RFX3, ZMAT3, AP2B1, ACOT13, UBE2H, PRSS16, SECISBP2, POLR3GL, TOP2B, NIBAN1, MMP10, FEZ2, HDX, SRSF5,
BMERB1, ABHD2, ATF6, GMPS, SEMA3A, CSDE1, CSTA, TIPE1, ANKRD31, BEND6, ETFRF1, KAT6B, TJP1, ESPN, DARS1, GFM1, NUDT3, ERN2, GXYLT1, IL10RB, FARSB, VPS8, CLDN22, DMXL1, TRPS1,
SERPINB8, BMP1, RPS6KC1, PCDHAC2, MNAT1, TRIO, COL11A1, CHD9, CCDC88C, POGLUT1, ZDHHC9, ABI2, PCK2, IGF2BP3, MTMR2, LARS2, PXK, ANKS1A, TTC27, ZRANB3, APPBP2, WWTR1, PPP3CA, STT3A, PTPN12,
LRP6, ZNF618, LARP4B, HOOK3, SEMA3D, AKR1B10, SSBP3, PTPRA, CACNA2D1, NCAM2, APBA2, ENOX2, MARK3, NOTCH3, TERF1, CPNE8, TTC3, H6PD, PPP1R12A, NUP155, TCF12, SEPTIN7, SMAP1, LRRCC1, RAB2A,
MAMSTR, FNDC3A, CANX, HYOU1, MARK4, ERGIC2, DCAF10, SPRY1, GLB1L, N4BP2, POGLUT3, PDE4B, GALNT15, OLFM3, MMP1, DOCK11, ARHGAP5, BTF3L4, SLC9A7, MYO1E, XRCC5, TMEM220, KIF14, GRSF1, CYRIB,
RABGAP1, AUTS2, FCHSD2, XRN2, SCAMP1, LANCL2, JAK2, NR2F2, SPATS2L, RRP12, TGIF1, ERC1, MYOF, CMIP, RHOBTB3, TMEM94, CEP70, AP4E1, VWA8, EHBP1, ACAD11, COPB1, BPTF, TPSG1, HOOK2,
SPATS2, NEK2, DNM3, GHITM, CTBP2, THRAP3, ASCC3, WWC2, CAPRIN1, RNGTT, PFKP, PRRC2C, EML5, CUL5, ANKIB1, SDCCAG8, NRG1, TBL1XR1, RPS6KA3, RRP15, PCNX1, MINDY2, PPARA, EMB, SSBP2,
VPS13C, NIPAL3, NOMO1, TTC19, NOP58, ARHGAP31, CSRNP3, OARD1, GLI2, MYO18A, TLR6, RRBP1, GNL3L, WWC1, PLEKHM3, ICA1, ADAMTS3, HNRNPU, WDR70, MAN2A1, H1-4, CLVS1, UBE2I, ZNF747, PBXIP1,
INSR, TM9SF4, GJA1, TRPC4, EZR, ITGAV, PSME4, UBE2D3, KLC1, TBCK, VTI1A, EIF5B, CLHC1, TMEM67, NCOR1, NEK6, ZC3H15, SCARB2, GPR108, GUF1, SLC4A7, EIF1, GOLT1A, MAP4K4, RAD23B,
SLC39A14, LMO7, WARS1, SMC4, NAIF1, COPB2, ROCK1, EPB41L2, DDX1, NCOA3, GFOD1, POC1B, DPP8, DDX56, SLC44A1, LRRC8D, RASAL2, SLC9A9, PROS1, RABGAP1L, ADGRL1, GSE1, SPATA7, CRAT, AHCYL1,
DACH2, DUSP6, SSB, RBFOX2, SPNS1, TOM1L2, NFE2L1, PARVA, DDX19B, SCGB1D1, BUB1, LONP2, AGPAT3, RNF2, GFM2, ZNF609, SLC27A3, EPCAM, TOX, MATR3, OSBPL3, PDS5B, APP, SLC12A6, GTF2A1,
PDIA4, SCAF8, SNX6, AIG1, TCF7L2, NEBL, ATP2A2, TBC1D5, RSPH3, PSMD1, GNS, USP14, SH3PXD2A, LGALS8, DAG1, PLXND1, SEC31A, ATP6V1A, EPB41L1, LARS1, GGNBP2, RIMS2, NPEPPS, GALNT2, SH3KBP1,
CAB39L, DCAF5, VEZT, FAM234A, FER, GSDME, EFNB2, SPATA17, ZMAT1, GPT2, SCAPER, ITGB1, ITGB5, AHI1, WWC3, RHBDD1, CRTC1, PCYOX1, ARFGEF1, ZC3H6, SERPINB1, ITPR1, ROBO1, MYO9B, PDE11A,
SMIM14, CSPG4, PHF20, VPS26B, SCAF11, IGF2R, CFAP73, ERP44, MPZ, EMP1, ATP6V1E2, DTNBP1, RAB31, TANC2, CALD1, NAV2, BBIP1, TYW1, ANKRD44, LIMCH1, IDE, EPRS1, PTPRG, NFAT5, MLLT10,
AFG2A, TBC1D1, TMEM131, UGGT2, ACOT9, ZFAND3, LRPAP1, DDIT4, GAB2, PPFIBP1, DCTN4, SMARCA5, MAPT, TGOLN2, ARB2A, PLTP, ZNF638, SCFD1, RPF2, CDK8, SLC25A13, OXCT1, DCTN2, SEZ6L2, RCAN1,
CCNB3, HTR7, PGAP6, USP53, FAM120A, PCDHB16, YWHAB, NAGA, TLCD2, ATP2B1, SLC25A26, CERS6, TMED7, CSNK1G1, PIK3CA, CALCOCO2, BRD4, ARSA, CTSA, PDLIM5, ABI1, LRPPRC, SPAG9, OCIAD1, ARL8B,
MTOR, PARD6B, ASTN2, MYO1B, ZEB1, HLCS, TAF15, SLC8A2, PARN, IRF2BP2, SYT1, CDC42BPA, OSBPL9, HDGFL3, INPP4B, SLC12A2, SLC30A6, ADGRF5, MRAS, HOXC4, EIF4G3, CNDP2, SMIM10L2B, PRDM11, CCDC90B,
CTNNA1, ZBTB38, ZNF181, PRKCE, ITPK1, TBC1D12, IL1RAP, SRBD1, GTF3C3, TOP2A, FBXO17, YWHAZ, GPR75-ASB3, DMAC2L, NICN1, SFTPA2, XRCC4, ECI1, MYRIP, VCL, YAF2, MITF, HSPA5, TTLL11, CSE1L,
KIFAP3, TBC1D24, LRRN3, NAA15, LRRTM4, CADPS2, MAN2B2, ZNF155, ARSG, SPG11, SEMA6D, MAP2K5, CAMK1D, DNASE2, STRN3, ALCAM, COL3A1, IFITM1, PCDH1, DNM1L, YIPF2, FBXL17, NUMB, DHX36, SLTM,
RNF103-CHMP3, TMEFF2, LRRFIP2, CEBPG, ZNF770, DENR, ARHGAP21, RBMX, DSG2, DPYSL2, PRICKLE1, ADGRB3, ALDH5A1, MON2, CREBBP, ANK3, SMARCC1, EYA4, ATP11A, COPG2, CALHM4, IGF2BP2, MED15, ERICH1, FAM3C,
CD36, FOXK2, CCDC59, NKD1, GRID1, ECE1, GSTZ1, ASPH, STK39, MICU1, SENP6, PCDH7, CDC73, SH3GLB1, IGF1R, DIAPH3, HSPA13, RAB3GAP1, FASTKD2, ZNF514, EML4, EIF3C, SKAP1, ANKRD28, CCDC91,
UBE2F, ADAMTS5, PPP2R2A, MARS1, TRAF3, FNDC3B, DYNC2H1, ITGA7, CPE, ALDH1L2, APBB2, POSTN, PRPF40B, LMNB2, POC1B-GALNT4, SPIRE1, ATP6AP2, FUBP1, UFL1, PLEKHA5, WDR7, INPP4A, DDX18, ANP32B, SEMA3C,
GOLGA4, CALU, DNAJC1, DNAJC10, ADGRG6, ASPM, CCZ1B, NEK9, DIPK1A, STAU2, MPZL1, TMEM182, TEAD1, SYTL2, FMNL2, ZNF462, JMJD8, PRPF40A, NBPF1, FBXO25, PARD3B, TARS1, BCAT1, USO1, GARS1,
CADM2, USP7, IARS1, TM9SF3, PRKD1, YME1L1, SLC24A1, GNAI1, FNBP1, RBFOX3, ABCA5, PTEN, STC2, SLC25A23, SEMA3E, NAA35, NKX6-2, ATP8B4, ARHGAP42, DGCR2, MAP3K20, XPO5, TTC39B, ZFAND1, PRELID3B,
STK10, NCOA1, DDOST, MYCBP2, MSRB2, TAF2, WDFY3, AMIGO2, LRBA, SYNCRIP, IRAK1BP1, SCG2, SLC19A1, TGFB2, UPP1, SLC6A9, CHURC1, PPP2R3C, ZNF605, ACP6, PCBP2, ACTN1, GULP1, KCNMB3, SDAD1,
MTREX, RALGPS2, GSK3B, APLP2, ANKRD1, MEST, FZD2, SPPL2A, MAP3K7, MORC4, NF1, ATP9A, POLK, TRERF1, SRSF12, LAMB1, ANO6, FSTL1, CCDC138, PHKA1, NOTCH2, EP400, ASAP1, FAM193A, KHDRBS1,
AKTIP, EPHA5, SUDS3, LY6K, HDAC9, DDR2, DUS4L, NRP2, DDIT3, DLGAP5, DENND5B, KDM7A, RAB3B, KAZALD1, EEFSEC, SLC5A1, ERC2, GABRA1, UTRN, KLHL9, TBC1D22A, HSD17B4, PTCH1, STAT3, REST,
MAP1B, ICA1L, IFNAR1, FGD6, FAM169A, USP34, CCNYL1, EXT1, CCDC88A, ATP8A1, KIDINS220, PPP2R2C, CETN3, ZNF518B, DHTKD1, CDH2, GADD45A, SYN2, DZIP3, MEF2C, STRBP, ATXN10, AKAP7, ERLIN2, MTCL2,
ARMCX3, ZNF804A, PDE4D, LDLRAD3, UGGT1, PRR11, ALDH6A1, NCOR2, IQCJ-SCHIP1, SNX11, RMDN2, RSF1, TIPRL, CNTRL, PIGK, KIAA0319L, VPS35L, NARS1, DYM, ZNF414, UBR4, ZMYND8, NT5C2, H2AC4, HNRNPH3,
CUBN, IL13RA1, MYEF2, CCDC50, FAM171A1, TTC17, FBXO11, UVRAG, KDM4B, NFIX, ZNF185, CLTC, HEATR5B, GKAP1, SLMAP, TAOK3, PTPRC, MMP3, PTPRJ, HNRNPK, ZCRB1, CLOCK, PIGO, CWC27, LCA5,
EPS15, KCMF1, SNX24, MED13L, CEP112, LRRIQ1, CCNB1, SRSF3, FIP1L1, NUCKS1, CDC42SE2, CFAP300, SH3BGRL, CUEDC1, TBL2, RBMS3, TRAK1, NBAS, PCDH9, GALNT1, POU1F1, SLC7A2, LMBR1, TMEM59, PLAAT3,
ECPAS, GPR107, TMCO1, DSCAM, CREG1, PARP8, ERLEC1, NOMO3, LIN52, SLC30A9, SEMA4F, SENP7, H1-2, AP2A2, FILIP1, PTK2, CDKAL1, DAAM1, TNRC6C, PTPN13, MICU2, ADAM10, NR2C2AP, DCAF6, SIL1,
UTP20, ANKHD1, MYO6, GTPBP4, IL27RA, RPS6KA2, STAG2, POU2F1, MEGF8, P3H2, CLASP2, SYCP2, SLC5A2, TOP1, ZNF407, TANGO6, CHST3, LMAN1, MTX2, SCD, FLNB, RCAN2, KIF1A, CAMK2D, SLF1,
CDC27, OSTM1, GATAD2B, FBN1, SLC7A1, MSI2, GLB1, KATNIP, TAOK1, AP3S2, OSBPL6, RWDD1, NDFIP1, TM9SF2, PRRT3, FHIT, ELP3, HNRNPC, RALY, GARRE1, PBX3, BICRAL, ZCWPW2, GFPT1, NT5DC1,
ITPR3, FRY, CDC42BPB, SCIN, IFT38, POLD4, SCLT1, BAZ2B, RBM39, ARHGAP35, COL5A2, CCPG1, HMMR, FAF1, CPT1A, SETD6, URI1, KIF16B, CHD3, COLEC11, ATP6V1C2, HS6ST2, ZMYND11, GYG2, LRP12,
EXOC2, BICD1, OGT, METTL15, GBE1, TRPM7, BMS1, IL6ST, SPTBN1, EIF5, DLG1, XPR1, ERP29, MPG, HSD17B12, TECPR2, ABCA1, ABCC4, NDUFS1, TMBIM4, NCAN, MAP2K6, APPL2, CLU, ETV1,
PITPNC1, SRP72, ARHGAP28, CCDC110, SORT1, ARHGAP10, DHDDS, ARRDC3, MARCKS, CLEC16A, RAB3GAP2, RDX, SNRNP35, CFH, NNT, SERPINE1, PAFAH2, LCOR, ESYT2, NCOA6, LRRC37B, FBXW7, LMO4, LTBP1, SIX1,
ZHX3, ACOX3, PTGR2, SVIL, SHC2, PCCA, UBR2, FERRY3, HMGCR, HIC1, GOLGA6L10, FGF13, ZFAT, PHF20L1, HS2ST1, DROSHA, MBOAT2, PARD3, MYH10, NEK1, ASXL3, EEF2K, BCAS3, CPSF4, ALG9,
DDX10, CYS1, CCDC47, PJA2, ATP2B4, FAM227B, EXOC6, PAX6, ACO1, ARL4A, PRKAR1A, EVI5, HADHA, SMARCE1, LTBP3, MAP7D3, TMX3, CNTLN, ILF3, AKAP6, IGFBP3, LRRFIP1, FYN, CEP63, JAK1,
PHYH, EIF2S2, PHLPP1, CARMIL1, SEC23B, SFMBT1, PTPN14, SLITRK6, ESYT1, SLC17A6, ATXN7L1, PRKAA2, SERTAD4, PIGM, JARID2, ITSN1, TRA2A, COPA, TBC1D32, OS9, NABP1, KIF13A, NF2, UIMC1, PDIA6,
CDK5RAP2, TMTC4, SLC49A3, ITPR2, CHMP2B, HOMER1, KMT5B, ZFP36L1, CALCRL, PIGT, PSPC1, SHMT2, PAFAH1B1, IMMT, NLGN1, NIPBL, ACTR2, ANKRD11, WNK1, SRPK2, LARP7, USP32, ALMS1, SSX2IP, ARF3,
PRKDC, TNRC18, UNC5B, UBE2E2, ASH1L, TBL1X, SIRT5, NEMF, SEPTIN6, KRCC1, RTCA, GSG1, B3GLCT, AQR, MMP12, PEAK1, GNAQ, ZNF438, ADAM9, ATF5, PPFIA1, SPATA6, AFDN, PLOD2, GNG12,
PIGS, C11orf71, AAK1, LNPEP, CRIM1, RNF187, DIP2B, SUPT3H, UBA6, UBR5, MTDH, KLHL5, TMEM8B, ATE1, BMPR2, PAWR, KIF4A, DENND4A, RNASE1, UACA, ZSWIM6, LAMP1, DENND4C, CLIP4, XXYLT1,
RANBP10, XBP1, FAM171B, ANO3, IL17RE, LINGO2, TPR, CDK19, STAU1, TPD52, SCYL1, NSRP1, CHST11, MAP4, NEXMIF, NFYC, MED8, TLN2, ITGA6, PPP2R5E, ELL2, TEX22, CLSTN1, QKI, NUP133,
TTBK2, MMAB, ROCK2, FGF10, SCN9A, ZNF24, LCORL, SMARCA2, DBT, RGS20, IFT56, HMGA2, SEC63, LRRC1, RIMS3, PACC1, SULF1, PDIA3, ARHGEF10, GNAI3, LAMP2, KIAA2013, SEL1L, HEATR5A, AKT3,
PMEPA1, MAGT1, TFB1M, NR6A1, STARD4, PTPN9, WDR41, UBR3, COG5, THOC2, CSGALNACT2, IAH1, DNPEP, TMEM87B, RNF216, RUVBL1, HSP90B1, NBDY, SLIT2, ATP11C, RAP1GDS1, EGFL7, PIK3R1, ERBIN, IFT88,
NREP, RCOR1, FAM114A1, OSBPL5, MRPS18B, BIRC6, RGS4, TSC2, PCSK6, TBX2, NEO1, SLC23A1, ABCB1, CCDC25, RARS1, BKGD, KTN1, GRB10, BBX, SRGAP2C, KDM5B, FOXN3, PKP4, GALNT6, CYP20A1,
CCDC171, PHACTR4, GTF2E2, USP28, HDLBP, PKN2, KCNJ2, STAM2, TTC8, CBFA2T3, TUSC3, TAX1BP1, ZMYM4, CLASP1, EMC1, ZFHX3, DTD1, ASCC1, BICC1, OGFRL1, PLOD1, PPP1R21, POLR3B, CYFIP2, MERTK,
PHKB, CRISPLD1, AGAP1, TMEM200B, AK5, CSNK1A1, SPRY2, CARS1, VPS41, ASNS, AARD, STIM2, PHKG1, VPS50, PARP4, ELOVL6, FBXW8, AKAP13, ACTR10, HOMER2, SFPQ, IL6R, MCTP1, PDPK1, SPOCK2,
EIF3A, ACTR3, MYADM, SARS1, CDC50A, ATP6V1H, TRIM2, EXT2, SLC35D2, ZFR, YIPF4, LPAR1, TCEA1, PAX9, STIM1, DYNC1H1, NUCB2, H2AC6, CTNNBL1, HPCAL1, TNFRSF19, MARCHF6, CAVIN2, SLC25A24, PPP1R12B,
CXCL1, ZNF467, FLRT3, ZNF827, FRYL, TCF25, RCN1, ALPK1, XPO4, NR2F1, FBN2, HUWE1, DIAPH2, TPP2, ZBTB8A, FGGY, CFAP97, TRIOBP, GOLM2, MAP2K4, BACE2, C19orf38, CLCN5, USP21, TSNAX,
ADA, HDDC2, ELP2, TTC21B, FMR1, P3H4, KCNJ16, SLC38A10, BEX2, BAIAP2L1, AGAP2, GTF2F2, CITED2, DNAAF11, RPN1, G2E3, NSF, ANP32A, LAMA2, STK24, ZC3H7A, AGTPBP1, SLC38A2, KPNB1, PRPF38B,
POFUT1, SEPTIN10, CKAP5, OPTN, GTF2H3, BTBD8, SNX14, SCARB1

Study: GSE134029
